Gene list: TAK-733_HT-29
Species: Homo sapiens
Database: Harmonizome dataset Tahoe Therapeutics Tahoe 100M Perturbation Atlas
Description: TAK-733 perturbation in HT-29 cell line (Tahoe Therapeutics)
Set type: drug perturbation
Association: gene-drug perturbation associations by differential expression of gene following drug perturbation
Measurement: gene expression by RNA-seq

Increased expression (100):
- LMO7 (LIM domain 7)
- EXT1 (exostosin glycosyltransferase 1)
- SMAD3 (SMAD family member 3)
- PDLIM5 (PDZ and LIM domain 5)
- NTN4 (netrin 4)
- INTS6 (integrator complex subunit 6)
- NEDD4L (NEDD4 like E3 ubiquitin protein ligase)
- HIVEP2 (HIVEP zinc finger 2)
- ABTB2 (ankyrin repeat and BTB domain containing 2)
- ATXN1 (ataxin 1)
- NDRG1 (N-myc downstream regulated 1)
- TJP1 (tight junction protein 1)
- MYH14 (myosin heavy chain 14)
- PITPNC1 (phosphatidylinositol transfer protein cytoplasmic 1)
- PLEC (plectin)
- IGF2BP2 (insulin like growth factor 2 mRNA binding protein 2)
- KRT8 (keratin 8)
- TNFRSF21 (TNF receptor superfamily member 21)
- PTPRK (protein tyrosine phosphatase receptor type K)
- DST (dystonin)
- ADGRF1 (adhesion G protein-coupled receptor F1)
- CTBP2 (C-terminal binding protein 2)
- TIPARP (TCDD inducible poly(ADP-ribose) polymerase)
- NFE2L2 (NFE2 like bZIP transcription factor 2)
- ADARB1 (adenosine deaminase RNA specific B1)
- SPATS2L (spermatogenesis associated serine rich 2 like)
- ANXA11 (annexin A11)
- NCEH1 (neutral cholesterol ester hydrolase 1)
- SLC2A1 (solute carrier family 2 member 1)
- FAT1 (FAT atypical cadherin 1)
- TLE4 (TLE family member 4, transcriptional corepressor)
- MLLT3 (MLLT3 super elongation complex subunit)
- SPTBN1 (spectrin beta, non-erythrocytic 1)
- ZSWIM6 (zinc finger SWIM-type containing 6)
- KLF5 (KLF transcription factor 5)
- RNF213 (ring finger protein 213)
- MYOF (myoferlin)
- CYP1B1 (cytochrome P450 family 1 subfamily B member 1)
- MYH9 (myosin heavy chain 9)
- PDE4D (phosphodiesterase 4D)
- DPP4 (dipeptidyl peptidase 4)
- TMEM123 (transmembrane protein 123)
- VEGFA (vascular endothelial growth factor A)
- EEF2 (eukaryotic translation elongation factor 2)
- TRAPPC9 (trafficking protein particle complex subunit 9)
- PRR5L (proline rich 5 like)
- DSCAM (DS cell adhesion molecule)
- OSBPL10 (oxysterol binding protein like 10)
- AXIN2 (axin 2)
- CCNYL1 (cyclin Y like 1)
- PPP1R15A (protein phosphatase 1 regulatory subunit 15A)
- AFF1 (ALF transcription elongation factor 1)
- PELI1 (pellino E3 ubiquitin protein ligase 1)
- MBNL1 (muscleblind like splicing regulator 1)
- EXPH5 (exophilin 5)
- MACF1 (microtubule actin crosslinking factor 1)
- KRT18 (keratin 18)
- EEPD1 (endonuclease/exonuclease/phosphatase family domain containing 1)
- MYO5B (myosin VB)
- MYO1E (myosin IE)
- ARHGAP23 (Rho GTPase activating protein 23)
- PLK2 (polo like kinase 2)
- ARHGAP42 (Rho GTPase activating protein 42)
- LPP (LIM domain containing preferred translocation partner in lipoma)
- HNRNPA1 (heterogeneous nuclear ribonucleoprotein A1)
- NCOR2 (nuclear receptor corepressor 2)
- ERRFI1 (ERBB receptor feedback inhibitor 1)
- MYZAP (myocardial zonula adherens protein)
- HIVEP1 (HIVEP zinc finger 1)
- ETV6 (ETS variant transcription factor 6)
- FOSB (FosB proto-oncogene, AP-1 transcription factor subunit)
- SGMS2 (sphingomyelin synthase 2)
- WLS (Wnt ligand secretion mediator)
- LRP5 (LDL receptor related protein 5)
- SIPA1L3 (signal induced proliferation associated 1 like 3)
- SIK3 (SIK family kinase 3)
- GLCCI1 (glucocorticoid induced 1)
- SORL1 (sortilin related receptor 1)
- EPS8 (EGFR pathway substrate 8, signaling adaptor)
- ASAP1 (ArfGAP with SH3 domain, ankyrin repeat and PH domain 1)
- PGCKA1 (PDCD10 and GCKIII kinases associated 1)
- WNK1 (WNK lysine deficient protein kinase 1)
- LURAP1L (leucine rich adaptor protein 1 like)
- CDK6 (cyclin dependent kinase 6)
- NUMA1 (nuclear mitotic apparatus protein 1)
- FLNB (filamin B)
- TUFT1 (tuftelin 1)
- TMC5 (transmembrane channel like 5)
- MYO18A (myosin XVIIIA)
- TBL1XR1 (TBL1X/Y related 1)
- LOC102724023 (glutamine amidotransferase class 1 domain containing 3B)
- SEPTIN9 (septin 9)
- LOC112694756 (uncharaterized LOC112694756)
- EEF1A1 (eukaryotic translation elongation factor 1 alpha 1)
- CEMIP2 (cell migration inducing hyaluronidase 2)
- PDE10A (phosphodiesterase 10A)
- PDZD8 (PDZ domain containing 8)
- HUWE1 (HECT, UBA and WWE domain containing E3 ubiquitin protein ligase 1)
- VCL (vinculin)
- SERTAD2 (SERTA domain containing 2)

Decreased expression (100):
HSPA5, HSP90B1, PTMA, TPT1, RPS6, SCD, CD55, RPLP1, LYZ, PLAUR, GARS1, AHNAK, S100A6, RPS24, GOLGA4, CYP3A5, PDIA3, NECTIN2, AGR2, ITPKC, RPL23, GAPDH, RPS19, WASF2, ANXA2,
TMSB10, TM9SF3, LDHA, PDIA4, HSPD1, RPL12, RPL34, SDC4, TM4SF4, SQSTM1, TNFRSF10B, TES, RTN4, FTH1, PTPN12, HM13, TAX1BP1, CANX, RPL35A, ATP1B1, RPS16, NAMPT, EZR, KDM3A, RPL13A,
YWHAZ, RTN3, RPS11, HDLBP, S100A10, PGK1, RPL27A, RPLP2, GFPT1, LRRFIP1, LAMA4, HMGB1, HSP90AB1, RPL4, HMGA1, NPM1, FTL, RPS5, RRBP1, ITGB1, TOP2A, KLF3, ARPC2, TAF1D, RPS8,
ZMYM2, KRT20, RAD21, MMP7, FOS, RPS21, SEMA4B, SLC38A1, CALU, ACTN4, MYL12B, DNAJC3, ITGA6, COG5, ID1, CTTNBP2NL, PYGB, GCC2, NAP1L1, CENPF, POMP, IRF2BP2, MAP4, ACACA, TAS2R14
